17-Methyltestosterone-2000 mg/kg in CMC-Rat-Liver-3d
Rattus norvegicus, Enrichr library DrugMatrix

Set type: genes differentially expressed in rat or human cells and tissues after a compound
Resource: https://ntp.niehs.nih.gov/drugmatrix/

Up-regulated or higher (327):
Macroh2a1, S100a16, Fkbp11, Chka, C17h6orf62-ps1, Usp5, Slc3a2, Apoa1, Clk4, Npm1, Ubl3, Rnf128, Ivns1abp, Psmd12, Pawr, Abcc2, Prelid1, Cyb5a, Rexo2, Gstp1, Afg3l2, Acaa2, Psma4, Ddx27, Usp14,
Sub1, Tmed9, Arl8b, Gdi2, Cc2d1b, Btf3, Ppa1, Mrpl32, Mrpl16, Tpsb2, Mrps7, Babam2, Psmc1, Prps1, Ywhah, Cdv3l1, Haao, Timm8a1, Gsr, RGD1563521, Serpina3n, Atp6v1c1, Ptgr1, Retreg1, Aox1,
Pdlim1, Bsg, Rps3a, Gars1, Psmd2, Lgals8, Tcp1, Tsku, Ube2b, Cert1, Tbca, Rab5if, Isyna1, Cnn3, Uqcrc2, Dram2, Ipo4, Rpsa, Acox1, Ftcd, Atp5f1d, Ndufa5, Uba2, Psmb3, Canx,
Hacl1, Cidea, Gclm, Comtd1, Cd14, Cyp3a18, Eif2s1, Oas1k, Diaph1, Nqo1, Rad23b, G3bp2, Psmc2, Osgin1, Pecr, Orm1, Fkbp1a, Timcc, Rps6, Prdx2, Tacr1, Irak1, Lmcd1, Shmt2, Ugt2b15,
Nsun2, Rpl6, Rsl1d1, Naxd, Psmd13, Tfrc, Lurap1l, Ncln, Rps20, Esd, Bzw1, Cfl1, Psmd5, Mphosph8, Psma6, Atp5po, Hspa8, Gstm1, Gsta3, Nit1, Dnaja2, LOC679725, Atp5pb, Ptcd3, RGD1564906, Nherf1,
Pfdn1, Pgcka1, Immt, Bola3, Cox19, Pbld1, C1qbp, Etf1, Timm23, Rbbp7, Tmem223, Trappc13, Rack1, Adh4, Dhdds, Nudt7, Rps19, Acsl4, Acsm2, Hmgn3, Slc48a1, Mfn2, CES5, Tbce, Txn1,
Dohh, Mcrip2, Rpl39, Acadvl, Rps15, Hspe1, Cycs, Adi1, Ephx1, Cd63, Rpl10a, Mrps30, Manba, Mrpl17, Slc40a1, Eif4ebp1, Osbpl9, Herpud1, Pitrm1, Akr7a3, Sod2, Cpt1a, Atp6ap2, Cavin3, Itpa,
Sdf2l1, Hadhb, Lamp1, Naxe, Zwint, Psmc5, Psmd4, Gck, Akr1a1, Pemt, Ppcs, Rbis, Serpina10, Sorbs1, Acaa1b, Cmbl, Fabp2, Auh, Apoa2, Ugdh, Plin3, Abcb11, Mif, Ndufb11, Psmc4,
Cox14, Rpl10, Sod1, Dlat, Sars1, Skic8, Wdr18, Pgam1, Ppp2r1b, Alas1, Bri3, Coq3, Nedd8, Reep6, Rex1bd, Fbxo9, Wbp2, Pnpla2, Hmox1, Adora3, Ubqln1, Nipsnap3a, Rps17, Psma1, Asgr2,
Enc1, Eif4a1, Glyatl2, Abcb6, RGD1561181, Ran, Abcc3, Mmp2, Creg1, Vmp1, Psmd6, Glod5, Hprt1, Lage3, Srm, Fem1b, Myh9, Lyplal1, UGT1A6, Pgrmc1, Tmem205, Dhrs1, Nudt4, Rheb, Hnrnpm,
Mgst1, Rnf10, Decr1, Sult2a1, Acox2, Hspb8, Atad3a, Tmed7, Vegfa, Dynll2, Srsf11, Bcap31, Rnf139, Rpl12, Snrpel1, Gsta2, Ttc1, Clpx, Ctsl, Hmga2, Mmp14, Slc22a18, Eef2, Nlgn2, Pcbp1,
Ola1, Psme1, Gstt3, Timm10, Stradb, Cltc, Rps11, Eif2s2, Mdh2, Ccdc47, Bkgd, Dnajc15, Psmb7, Sar1b, Gpx2, Akr1d1, Eif5, Vdac2, Cyp3a23-3a1, Inmt, Vps29, Use1, Psme4, Ebpl, Psmd11,
Ak3, Arf4, Marchf6, Rps10, Proc, Prdx1, Grpel1, Cstb, Sec11a, Usp3, Degs1, Timm13, Nptxr, Gclc, Rab11a, Psma5, Nipsnap1, Psmd3, Vdac3, Emc3, Enpp2, Cyp2c22, Insig2, Tmem14c, Pnpt1,
Psma2

Down-regulated or lower (273):
Aadac, Abat, Abca8a, Abcc6, Acadm, Acly, Acsl1, Acss2, Adh1c, Adhfe1, Adipor2, Adtrp, Agpat2, Aif1, Alas2, Alb, Alcam, Aldh3a2, Aldh6a1, Amacr, Amfr, Anapc11, Ang, Apcs, Apoc1,
Apoe, Asgr1, Atp5f1a, Atp5mc3, Avpr1a, Azgp1, Baat, Bckdhb, C13h1orf115, C1qa, C1qb, C1qc, C1s, C3, C4bpa, C4bpb, C9, Ca3, Carhsp1, Ccdc80, Ccl6, Cd302, Cd74, Cdh1, Cdo1,
Cela1, Ces1c, Cfi, Chpt1, Cideb, Comt, Cops9, Copz1, Cox7b, Cp, Cpb2, Cpq, Creld2, Crot, Csad, Csrp1, Cth, Ctsc, Cxcl12, Cxxc5, Cyp1a2, Cyp2a2, Cyp2c11, Cyp2c6, Cyp2e1,
Cyp4f6, Cyp51, Cyp7a1, Dcxr, Ddc, Dgat2, Dio1, Dnajc3, Dnase1l3, Dpys, Dynlt3, Ebp, Echdc1, Echdc2, Echs1, Ehhadh, Etfb, F10, Fabp1, Fabp7, Fads1, Fads2, Fahd2a, Fasn, Fbp1,
Fcna, Fetub, Fgb, Fmo1, G0s2, G6pc1, Gamt, Gbe1, Gc, Gckr, Gjb1, Gls2, Glul, Gnmt, Gucy1b2, H1f0, Hacd2, Hadh, Hao2, Hebp1, Hnrnpk, Hp, Hrg, Hsd17b10, Hsd17b6,
HSD3B, Hspa5, Ibsp, Icam1, Igfbp3, Isca2, Itih3, Itih4, Itm2c, Kank1, Khk, Pnp, Klkb1, Kynu, Lamtor4, Lcat, Ldha, Ldhal1, Lipc, Lman1, LOC120101643, Lrp1, Lypla1, Manf, Map2k5,
Mat1a, Mcee, Mgat4b, Mpc1, Mrpl27, Mrps16, Mrps33, Msmo1, Mtarc1, Mtarc2, Mvd, Nap1l4, Napa, Ndufa3, Nfe2l2, Nit2, Nnt, Npc2, Nrep, Nsdhl, Nt5e, Oaf, Os9, Otc, P4hb,
Pacc1, Pah, Papss2, Park7, Pccb, Pck1, Pdia5, Pgk1, Pgrmc2, Pigr, Pkig, Pklr, Plaat3, Plbd1, Plg, Plpp3, Pmvk, Pc, Pon1, Pon2, Ppdpf, Ppp1r3c, Prdx4, Prkd3, Prodh1,
Prodh2, Prph, Pts, Pttg1ip, Pxmp2, Rab38, Rarres2, Rbp1, Rcl1, Reln, Retsat, RGD1565157, Rida, Rnase4, Rnaset2, Rnls, RT1-Da, Scp2, Sdc2, Sdhb, Selenop, Serp1, Serpina11, Serpina3c, Serpina3m,
Serpind1, Serping1, Sert1, Sigmar1, Slc10a1, Slc19a2, Slc22a7, Slc25a25, Slc34a2, Slc39a8, Slco2b1, Smim14, Smpd1, Snrnp25, Sparc, Spp2, Srd5a1, St3gal6, Stac3, Stard10, Stat2, Sult1a1, SULT1C1, Sult1e1, Sumo3,
Sypl1, Tfam, Tm4sf4, Tmbim6, Tmem150a, Tmem176a, Tmem256, Tpt1, Tram1, Tsc22d1, Tspan31, Tst, Ttn, Txnip, Tyrobp, Upb1, Urah, Vkorc1, Vtn, Wbp1l, Wfdc2, Ybx1, Zfp36l1
